CPC007 HA1E 6H-wortmannin-10.0
Homo sapiens, Enrichr library LINCS L1000 Chem Pert

Set type: genes differentially expressed after treatment with a drug or compound
Resource: https://clue.io/

Up-regulated or higher (75):
NRXN3, ACAA2, PTPN22, ALG12, ADAM11, TCF12, HAX1, AKAP13, CCKBR, AGL, PSMD9, EEF1D, NCR3, DAPK1, DCAF6, MAP2K2, DPT, EPHA3, CAPN1, ANXA2P1, FLRT3, HK1, CALY, CCNA2, CYP2C9,
BMP10, STK10, ANXA2P2, PAGR1, IGF2BP2, SMC1A, MEIS3P1, NIPSNAP1, GTF2H3, AIPL1, ANAPC5, COX7A2, CD47, UBE2C, COMMD4, ANK2, MFNG, EHD2, APRT, BIK, ETHE1, SPAG7, CD33, ZWILCH, B9D2,
BIRC2, XPNPEP3, ATP2C1, PTK2B, ARG2, ADAR, CAPN10, NBR1, CLEC4A, CASP6, PTPN21, LILRB3, NTRK2, ITIH4, FTSJ1, ADAM17, API5, DNAJC22, MTMR7, CTSB, AGK, ACTB, PPFIBP2, GP9, F11R

Down-regulated or lower (64):
- ABCB6 (ATP binding cassette subfamily B member 6 (LAN blood group))
- ABI2 (abl interactor 2)
- ACTR5 (actin related protein 5)
- ADH5 (alcohol dehydrogenase 5 (class III), chi polypeptide)
- AKAP9 (A-kinase anchoring protein 9)
- ALDH3B1 (aldehyde dehydrogenase 3 family member B1)
- AP3S2 (adaptor related protein complex 3 subunit sigma 2)
- ARHGAP26 (Rho GTPase activating protein 26)
- ARL4C (ARF like GTPase 4C)
- BATF (basic leucine zipper ATF-like transcription factor)
- BCL7A (BAF chromatin remodeling complex subunit BCL7A)
- BMAL1 (basic helix-loop-helix ARNT like 1)
- BMP1 (bone morphogenetic protein 1)
- BRD3OS (BRD3 opposite strand)
- C14orf93 (chromosome 14 open reading frame 93)
- CA12 (carbonic anhydrase 12)
- CANT1 (calcium activated nucleotidase 1)
- CBFA2T2 (CBFA2/RUNX1 partner transcriptional co-repressor 2)
- CCDC25 (coiled-coil domain containing 25)
- CCHCR1 (coiled-coil alpha-helical rod protein 1)
- CCL18 (C-C motif chemokine ligand 18)
- CCT8 (chaperonin containing TCP1 subunit 8)
- CEP85 (centrosomal protein 85)
- CFLAR (CASP8 and FADD like apoptosis regulator)
- CIB2 (calcium and integrin binding family member 2)
- CLPP (caseinolytic mitochondrial matrix peptidase proteolytic subunit)
- CMPK1 (cytidine/uridine monophosphate kinase 1)
- COX7C (cytochrome c oxidase subunit 7C)
- CPA1 (carboxypeptidase A1)
- CPA2 (carboxypeptidase A2)
- CPNE3 (copine 3)
- CRB1 (crumbs cell polarity complex component 1)
- CTNND1 (catenin delta 1)
- DCAF8 (DDB1 and CUL4 associated factor 8)
- DKK3 (dickkopf Wnt signaling pathway inhibitor 3)
- DSG2 (desmoglein 2)
- EED (embryonic ectoderm development)
- ELP5 (elongator acetyltransferase complex subunit 5)
- EPS8L2 (EPS8 signaling adaptor L2)
- ERVMER34-1 (endogenous retrovirus group MER34 member 1, envelope)
- FBXO9 (F-box protein 9)
- FIRRM (FIGNL1 interacting regulator of recombination and mitosis)
- FTCD (formimidoyltransferase cyclodeaminase)
- GABBR1 (gamma-aminobutyric acid type B receptor subunit 1)
- GIPC1 (GIPC PDZ domain containing family member 1)
- GJB5 (gap junction protein beta 5)
- HCG4 (HLA complex group 4)
- HLA-DRA (major histocompatibility complex, class II, DR alpha)
- HNRNPH2 (heterogeneous nuclear ribonucleoprotein H2)
- IGFBP1 (insulin like growth factor binding protein 1)
- IL16 (interleukin 16)
- IQGAP1 (IQ motif containing GTPase activating protein 1)
- KRTAP9-9 (keratin associated protein 9-9)
- MYO1F (myosin IF)
- OR10J1 (olfactory receptor family 10 subfamily J member 1)
- P2RY14 (purinergic receptor P2Y14)
- PLPP1 (phospholipid phosphatase 1)
- PTPN1 (protein tyrosine phosphatase non-receptor type 1)
- RBCK1 (RANBP2-type and C3HC4-type zinc finger containing 1)
- REX1BD (required for excision 1-B domain containing)
- SPDL1 (spindle apparatus coiled-coil protein 1)
- TP53BP2 (tumor protein p53 binding protein 2)
- ZNF10 (zinc finger protein 10)
- ZNF586 (zinc finger protein 586)
